Mir-155 Pax5 Enable Terminal GSE61425 1
Mus musculus, Enrichr library RNAseq Automatic GEO Signatures Mouse

Study: GSE61425
Set type: genes differentially expressed between conditions of a GEO RNA-seq study

Up-regulated or higher (250):
Lpin1, Tmcc3, Cyb5r1, Ptov1, Tspan33, Aire, Mthfd2, Sipa1l1, Bend4, Acod1, Asns, Nfe2l1, Mreg, Susd1, F2rl1, Jdp2, Gstm1, Kif1b, Cth, Sft2d2, Atp11a, Ephx1, Afap1, Txlnb, Cyp4f16,
Ern1, Zcchc24, Prkca, Tcf7, Procr, Nid1, Eif4ebp1, Psd3, Ccr4, Csf3r, Rhbdd1, Gprasp2, Csf2rb2, Nectin1, Sdcbp, Slc1a4, Cox6b2, Cldn13, Vim, Sulf2, Srl, Ptprs, Tsc22d1, Bltp3a, Wnk1,
Bcl2a1b, Plxnd1, Gsr, Irf2bp2, Tbc1d31, Smad4, Dennd6a, Sirpa, S100a11, Dtx4, Vegfa, Gbp5, Jarid2, Cars1, Katnip, Slco4a1, Sgk3, Epb41l3, Ccl5, Agrn, Ccr7, Lrp1, Anpep, Uap1, Gtf2ird1,
Slco3a1, Itga6, Bach1, Nuak1, Slc6a9, Trim6, Crhbp, Atf5, Med13l, Psph, Atxn1l, Cxcr4, Wdfy1, Kctd14, Aplp2, Cacna1d, Thap2, Plekha1, Tifa, Ankrd33b, Dhx57, Rreb1, Pak6, Nfe2l2, Itga5,
Usp22, Tmem98, Rab6a, Lacc1, Mob3b, Ccnd2, Lilrb4a, Tnip3, Ca2, Ptgir, Zfp516, Tbc1d17, Aars1, Dip2b, Lonp1, Klf3, Septin3, Soat2, Ston1, Ppfibp2, Glipr2, Cat, Cd80, Bcl2a1d, Rxra,
Havcr1, Zfp811, Cd99l2, Gpx7, Selenot, S1pr1, Abhd4, Ahnak, Gm8116, Slc7a3, Ccl22, Ppm1l, Phactr2, Picalm, Tmem154, Plbd1, Mafg, Abr, Brms1l, Nmrk1, Ptger4, Sh3rf1, Tlr1, Zfp629, Fam168a,
Gpt2, Nupr1, Cish, Ptprj, Aqp9, Dlg4, Zfp652, Ahcyl2, Gas7, Rnf169, Aldh18a1, Ptpn22, Pmaip1, Phf10, Gab2, Ifitm2, Card11, Alcam, Cdk6, Dact3, 6430571L13Rik, Samd4, Rhod, Rcn2, Usp11,
Syngap1, Zhx2, Slc38a2, Tcf7l2, Plxna1, Sort1, Niban1, Cdkn1a, Chd3, Hip1, Fgl2, Pycr1, Ighg2c, Hivep1, Plxdc1, Tubb2b, Nfkbia, Tspoap1, Irf4, Aldh1l2, Smad5, Ube2d1, Stom, Cp, Dock9,
Iah1, Cacul1, Heatr9, Hexb, Sla, Peli1, Cd300lf, Tpm1, Adm, Pgm2l1, Marcks, Dgat2, Lrrc25, Cst7, I830077J02Rik, Klhl22, Csf2rb, Cemip2, Rap1gap2, mt-Nd2, Fth1, Arhgap18, Sbf2, 2900026A02Rik, Rab34,
Sema7a, Aicda, mt-Nd3, Ifnar1, Slamf1, Trib3, Phyhd1, Tet1, Sgpl1, Rassf4, Tab2, Sars1, Chac1, Pck2, Ighg2b, Tbc1d16, Malt1, Vldlr, Il6, Slc44a1, Zbtb18, Ctnnal1, Lilrb4b, Ehd1, Cd93

Down-regulated or lower (250):
Sdad1, Rdh11, Irgm1, Prim1, Cd69, Pole2, Phlpp1, Ptk2b, Dhx9, Atp1b3, Lax1, Ezr, Trp53i11, Bag5, Cmpk2, Dipk2a, Ssbp1, Pdcd1lg2, Gcsam, Oas3, Rasa3, Cdc25b, Elovl6, Bzw1, Tra2b,
Ccdc71l, Rhobtb1, Parm1, Icam2, Enpp6, Polr3h, Nmral1, Il1rap, Qdpr, Nsun2, Dipk1a, Mx2, Il2rb, Casp2, Mtf1, Cmpk1, Irf9, Arpc5, Cnbp, Rnf145, Srsf7, Rflnb, Sfpq, Tfrc, Scn4a,
Cptp, Rpl7l1, Srsf3, Dctpp1, Tfdp1, Otud6b, Ms4a1, Fmnl1, Slfn5, Tsr1, Lin28a, Gmnn, 1110032F04Rik, Sf3b3, Tatdn2, Cdca7l, Rtp4, Gpatch2, Ppid, Vwa5b1, Hemgn, Cnp, Ppp1r15a, Fcrl1, Dkc1,
Irf7, Oas2, Trim56, Ankrd37, Nedd9, Klc1, Eaf2, Ifi35, Csf1, Ctla4, Odc1, H2-M5, Aida, Pik3c2b, Gm12250, Rin3, Zbp1, Polr1b, Stard4, Akap12, Nop56, Hirip3, Usp25, Pag1, RP24-560O24.2,
Pramel12, Ndufaf4, Hnrnpa1, Insm1, Rapgef1, Muc1, Tuba4a, Egfl7, Pgk1, Ubc, Rragb, Mcm3, Jmjd6, Trim30d, Insig1, Dtd1, Igtp, Rcsd1, Per2, Rpf2, Scarb1, Pkm, Cnrip1, Pde2a, Srf,
Nlrc3, Pxdc1, Srsf6, Rap1a, Rnf213, Wdr43, Nab1, Foxred2, Chsy1, Ehd3, Atic, Erg, Fhad1, Fmn2, Hk2, Fig4, Klhdc2, Slc23a2, Yrdc, Ftsj3, Slfn8, Tsr2, Trim30a, Zfp831, Mgat2,
Ttc33, Tnf, Sh3bp2, Tor3a, Rrm2, Eno1, Ifi211, Gpr65, Eif4a1, Thap12, Neil1, Vpreb3, Sit1, Ldha, Pgm2, Ccp110, Meaf6, Cyb5b, H2-Eb2, Sigmar1, Trim25, Trak2, Dnaaf2, Ifi206, Tnfrsf1b,
Sinhcaf, Ddx24, Spn, Lcp1, Ifi47, Alyref, Mapre2, Ablim1, Mx1, Nmi, Prps1l3, Mat2a, Gm15280, Mcm7, Hnrnpa2b1, Helz2, Htatsf1, Nlrp1a, Gpatch4, Slc6a6, Psmd6, Sfn, Stk10, Septin9, Ppil1,
Ugcg, Stmn1, Rab39b, Hsph1, Gm16867, Hpgds, Sema4d, Pgam1, Hsh2d, Rasal3, Lrrc32, Fkbp5, P4ha1, Ptgs1, Uchl3, Nifk, Sema4b, St3gal6, Dusp6, Tmem108, Grk6, Tle3, Ak4, Riox2, Slc39a6,
Nip7, Ifi27l2a, Ebna1bp2, Amd1, Usp18, Dnaja1, Mcm4, Mafk, Tpi1, Hnrnpab, Parp9, Pecam1, Eif5a2, Ighg1, Zmynd19, Stac2, Pear1, Uchl5, Egr1, Zmiz1, Tmem50b, Bcl6, Pcna, Mfng, Slc16a3
